Organism: Homo sapiens
Source: Enrichr library LINCS L1000 Chem Pert
Set type: genes differentially expressed after treatment with a drug or compound
Resource: https://clue.io/

Up-regulated or higher (103):
- ABI2 (abl interactor 2)
- ABLIM1 (actin binding LIM protein 1)
- ACTG1 (actin gamma 1)
- ADCY2 (adenylate cyclase 2)
- ADD3 (adducin 3)
- ADH5 (alcohol dehydrogenase 5 (class III), chi polypeptide)
- ALG12 (ALG12 alpha-1,6-mannosyltransferase)
- ALG8 (ALG8 alpha-1,3-glucosyltransferase)
- ANP32A (acidic nuclear phosphoprotein 32 family member A)
- AP2S1 (adaptor related protein complex 2 subunit sigma 1)
- AP3S2 (adaptor related protein complex 3 subunit sigma 2)
- APEH (acylaminoacyl-peptide hydrolase)
- APMAP (adipocyte plasma membrane associated protein)
- ARHGAP28 (Rho GTPase activating protein 28)
- ASMTL (acetylserotonin O-methyltransferase like)
- ASRGL1 (asparaginase and isoaspartyl peptidase 1)
- ATP2B1 (ATPase plasma membrane Ca2+ transporting 1)
- B9D2 (B9 domain containing 2)
- BEND5 (BEN domain containing 5)
- BRINP2 (BMP/retinoic acid inducible neural specific 2)
- C11orf71 (chromosome 11 open reading frame 71)
- C2CD5 (C2 calcium dependent domain containing 5)
- CA4 (carbonic anhydrase 4)
- CABP5 (calcium binding protein 5)
- CAPN10 (calpain 10)
- CASP10 (caspase 10)
- CBLL1 (Cbl proto-oncogene like 1)
- CCDC59 (coiled-coil domain containing 59)
- CCL2 (C-C motif chemokine ligand 2)
- CDC14B (cell division cycle 14B)
- CDC42EP1 (CDC42 effector protein 1)
- CDH3 (cadherin 3)
- CDHR1 (cadherin related family member 1)
- CEP57 (centrosomal protein 57)
- CEP72 (centrosomal protein 72)
- CEP76 (centrosomal protein 76)
- CLDN7 (claudin 7)
- COCH (cochlin)
- COL4A3 (collagen type IV alpha 3 chain)
- COL8A2 (collagen type VIII alpha 2 chain)
- CPD (carboxypeptidase D)
- CYP2W1 (cytochrome P450 family 2 subfamily W member 1)
- DCAF10 (DDB1 and CUL4 associated factor 10)
- DDR1 (discoidin domain receptor tyrosine kinase 1)
- DLEC1 (DLEC1 cilia and flagella associated protein)
- DNAH9 (dynein axonemal heavy chain 9)
- DRD2 (dopamine receptor D2)
- DYNC2LI1 (dynein cytoplasmic 2 light intermediate chain 1)
- EIF6 (eukaryotic translation initiation factor 6)
- EMC7 (ER membrane protein complex subunit 7)
- ENPP1 (ectonucleotide pyrophosphatase/phosphodiesterase 1)
- ERLIN1 (ER lipid raft associated 1)
- ETAA1 (ETAA1 activator of ATR kinase)
- FAM149B1 (family with sequence similarity 149 member B1)
- FBXO9 (F-box protein 9)
- FERRY3 (FERRY endosomal RAB5 effector complex subunit 3)
- FGA (fibrinogen alpha chain)
- GPAA1 (glycosylphosphatidylinositol anchor attachment 1)
- GRID2 (glutamate ionotropic receptor delta type subunit 2)
- GUF1 (GTP binding elongation factor GUF1)
- GYS1 (glycogen synthase 1)
- HCRTR2 (hypocretin receptor 2)
- HDAC6 (histone deacetylase 6)
- HLA-C (major histocompatibility complex, class I, C)
- HLA-DRA (major histocompatibility complex, class II, DR alpha)
- HSD17B11 (hydroxysteroid 17-beta dehydrogenase 11)
- IRS4 (insulin receptor substrate 4)
- ITFG2 (integrin alpha FG-GAP repeat containing 2)
- ITGA2B (integrin subunit alpha 2b)
- ITGA4 (integrin subunit alpha 4)
- JUN (Jun proto-oncogene, AP-1 transcription factor subunit)
- LINC00472 (long independently transcribed non-coding RNA 472)
- LSM14A (LSM14A mRNA processing body assembly factor)
- MAIP1 (matrix AAA peptidase interacting protein 1)
- NPM1 (nucleophosmin 1)
- NPR2 (natriuretic peptide receptor 2)
- NPRL3 (NPR3 like, GATOR1 complex subunit)
- OR2B2 (olfactory receptor family 2 subfamily B member 2)
- PATJ (PATJ crumbs cell polarity complex component)
- PAX4 (paired box 4)
- PHKB (phosphorylase kinase regulatory subunit beta)
- PLCE1 (phospholipase C epsilon 1)
- PRCP (prolylcarboxypeptidase)
- PTK2B (protein tyrosine kinase 2 beta)
- RBM15B (RNA binding motif protein 15B)
- RHOA (ras homolog family member A)
- RRP1B (ribosomal RNA processing 1B)
- RRP8 (ribosomal RNA processing 8)
- SGF29 (SAGA complex associated factor 29)
- SMNDC1 (survival motor neuron domain containing 1)
- SNCA (synuclein alpha)
- STXBP2 (syntaxin binding protein 2)
- TMEM230 (transmembrane protein 230)
- TRIM13 (tripartite motif containing 13)
- UBE2C (ubiquitin conjugating enzyme E2 C)
- UBQLN2 (ubiquilin 2)
- UNC93B1 (unc-93B1 regulator of TLR signaling)
- WASHC3 (WASH complex subunit 3)
- ZNF839 (zinc finger protein 839)
- ZNF93 (zinc finger protein 93)
- ZNHIT1 (zinc finger HIT-type containing 1)
- ZNRF4 (zinc and ring finger 4)
- ZRSR2 (zinc finger CCCH-type, RNA binding motif and serine/arginine rich 2)

Down-regulated or lower (41):
ECEL1 TNFRSF21 KRT8P12 HFE IGHM ASGR2 UBE2J1 HOXA10 BRCA2 HOOK2 AP1S1 CNIH1 BBS7 ITCH PPP1R14B BSPRY SMYD3 EML3 DICER1 CXCR5 BEX4 MTHFD2 OXCT1 CASP3 ZNF586
RAI14 CENPC PPIG CASP1 HUWE1 TIMM9 NPAS2 IPO9 GDI2 KLHL21 HSPH1 RAB27A HLTF MELK CDK10 APBB2

Gene list: CPC006 NCIH2073 6H-BRD-K73261812-10.0
